# GSE211744_2_v_4_gdf15_mouse

Organism: Mus musculus (genes given as human orthologs)
Source: Harmonizome dataset RummaGEO Gene Perturbation Signatures
Set type: gene perturbation
Association: gene-gene perturbation associations by differential expression of genes across RNA-seq samples from NCBI GEO
Measurement: gene expression by RNA-seq

kl wt female oxygen strain c57bl6 lung age pnd 21 mixed hyperoxia sex vs kl ko female roomair strain c57bl6 lung age pnd 21 mixed gdf15 knockdown room air sex (RummaGEO, )

Increased expression (64):
- AREG (amphiregulin)
- ARMC6 (armadillo repeat containing 6)
- ATG2A (autophagy related 2A)
- ATP2B2 (ATPase plasma membrane Ca2+ transporting 2)
- AZIN1 (antizyme inhibitor 1)
- CAMK2B (calcium/calmodulin dependent protein kinase II beta)
- CCDC183 (coiled-coil domain containing 183)
- CDR2 (cerebellar degeneration related protein 2)
- CELSR1 (cadherin EGF LAG seven-pass G-type receptor 1)
- CIMIP2A (ciliary microtubule inner protein 2A)
- CREB5 (cAMP responsive element binding protein 5)
- CRISPLD2 (cysteine rich secretory protein LCCL domain containing 2)
- CXCL16 (C-X-C motif chemokine ligand 16)
- DDAH1 (dimethylarginine dimethylaminohydrolase 1)
- DNAJB14 (DnaJ heat shock protein family (Hsp40) member B14)
- EDN1 (endothelin 1)
- EEF1E1 (eukaryotic translation elongation factor 1 epsilon 1)
- EFCAB7 (EF-hand calcium binding domain 7)
- EPPK1 (epiplakin 1)
- ERBB3 (erb-b2 receptor tyrosine kinase 3)
- FAR1 (fatty acyl-CoA reductase 1)
- FAT3 (FAT atypical cadherin 3)
- FHL2 (four and a half LIM domains 2)
- FZR1 (fizzy and cell division cycle 20 related 1)
- GABRP (gamma-aminobutyric acid type A receptor subunit pi)
- GCLC (glutamate-cysteine ligase catalytic subunit)
- GDA (guanine deaminase)
- GFPT1 (glutamine--fructose-6-phosphate transaminase 1)
- GPR63 (G protein-coupled receptor 63)
- HAMP (hepcidin antimicrobial peptide)
- HJURP (Holliday junction recognition protein)
- HNF1A (HNF1 homeobox A)
- HSPE1 (heat shock protein family E (Hsp10) member 1)
- IGFBP3 (insulin like growth factor binding protein 3)
- INTS10 (integrator complex subunit 10)
- ISG20 (interferon stimulated exonuclease gene 20)
- KIAA0408 (KIAA0408)
- LARS2 (leucyl-tRNA synthetase 2, mitochondrial)
- MAGT1 (magnesium transporter 1)
- MAPK1IP1L (mitogen-activated protein kinase 1 interacting protein 1 like)
- MEGF8 (multiple EGF like domains 8)
- NFIX (nuclear factor I X)
- NPR3 (natriuretic peptide receptor 3)
- NRN1 (neuritin 1)
- PIK3C2B (phosphatidylinositol-4-phosphate 3-kinase catalytic subunit type 2 beta)
- PNMA5 (PNMA family member 5)
- RGS9 (regulator of G protein signaling 9)
- RNF10 (ring finger protein 10)
- RSAD2 (radical S-adenosyl methionine domain containing 2)
- S1PR1 (sphingosine-1-phosphate receptor 1)
- SEC23B (SEC23 homolog B, COPII component)
- SLC17A7 (solute carrier family 17 member 7)
- SLC24A2 (solute carrier family 24 member 2)
- SLC4A1 (solute carrier family 4 member 1 (Diego blood group))
- SNRNP48 (small nuclear ribonucleoprotein U11/U12 subunit 48)
- SUSD2 (sushi domain containing 2)
- SYT12 (synaptotagmin 12)
- TAFA1 (TAFA chemokine like family member 1)
- TANC2 (tetratricopeptide repeat, ankyrin repeat and coiled-coil containing 2)
- TK1 (thymidine kinase 1)
- TMEM217 (transmembrane protein 217)
- TNXB (tenascin XB)
- TRA2A (transformer 2 alpha homolog)
- ZBTB7A (zinc finger and BTB domain containing 7A)

Decreased expression (124):
- ABHD4 (abhydrolase domain containing 4, N-acyl phospholipase B)
- ACAA2 (acetyl-CoA acyltransferase 2)
- ADSS2 (adenylosuccinate synthase 2)
- AGTRAP (angiotensin II receptor associated protein)
- AIM2 (absent in melanoma 2)
- ANKRD16 (ankyrin repeat domain 16)
- APLNR (apelin receptor)
- ARHGEF6 (Rac/Cdc42 guanine nucleotide exchange factor 6)
- ASB8 (ankyrin repeat and SOCS box containing 8)
- ASPG (asparaginase)
- B3GNT3 (UDP-GlcNAc:betaGal beta-1,3-N-acetylglucosaminyltransferase 3)
- C1orf198 (chromosome 1 open reading frame 198)
- CAMLG (calcium modulating ligand)
- CARD6 (caspase recruitment domain family member 6)
- CBY1 (chibby 1, beta catenin antagonist)
- CCN1 (cellular communication network factor 1)
- CD1D (CD1d molecule)
- CDKN2B (cyclin dependent kinase inhibitor 2B)
- CHAD (chondroadherin)
- CLEC14A (C-type lectin domain containing 14A)
- CLTA (clathrin light chain A)
- CMA1 (chymase 1)
- COLGALT1 (collagen beta(1-O)galactosyltransferase 1)
- COMMD3 (COMM domain containing 3)
- CORO1B (coronin 1B)
- CPT1A (carnitine palmitoyltransferase 1A)
- CTSD (cathepsin D)
- CTSO (cathepsin O)
- CTXN2 (cortexin 2)
- CYP27A1 (cytochrome P450 family 27 subfamily A member 1)
- DAXX (death domain associated protein)
- DCAF8 (DDB1 and CUL4 associated factor 8)
- DNAJC10 (DnaJ heat shock protein family (Hsp40) member C10)
- DOK1 (docking protein 1)
- DPP3 (dipeptidyl peptidase 3)
- DTX4 (deltex E3 ubiquitin ligase 4)
- EEF1A1 (eukaryotic translation elongation factor 1 alpha 1)
- EEF2 (eukaryotic translation elongation factor 2)
- EGR1 (early growth response 1)
- EHD4 (EH domain containing 4)
- EIF3F (eukaryotic translation initiation factor 3 subunit F)
- EIF3M (eukaryotic translation initiation factor 3 subunit M)
- EIF4B (eukaryotic translation initiation factor 4B)
- FBXW5 (F-box and WD repeat domain containing 5)
- FERMT3 (FERM domain containing kindlin 3)
- FGFBP3 (fibroblast growth factor binding protein 3)
- FMO1 (flavin containing dimethylaniline monoxygenase 1)
- FUCA1 (alpha-L-fucosidase 1)
- FZD6 (frizzled class receptor 6)
- GABARAPL1 (GABA type A receptor associated protein like 1)
- GADD45B (growth arrest and DNA damage inducible beta)
- GMNN (geminin DNA replication inhibitor)
- GUCY1B1 (guanylate cyclase 1 soluble subunit beta 1)
- HBEGF (heparin binding EGF like growth factor)
- HLA-DMA (major histocompatibility complex, class II, DM alpha)
- HOXA4 (homeobox A4)
- IDE (insulin degrading enzyme)
- IMPDH1 (inosine monophosphate dehydrogenase 1)
- INTS6L (integrator complex subunit 6 like)
- ITM2B (integral membrane protein 2B)
- JUNB (JunB proto-oncogene, AP-1 transcription factor subunit)
- KIAA1328 (KIAA1328)
- KLHL22 (kelch like family member 22)
- KLHL6 (kelch like family member 6)
- KMO (kynurenine 3-monooxygenase)
- LDAF1 (lipid droplet assembly factor 1)
- LEPROT (leptin receptor overlapping transcript)
- LPAR2 (lysophosphatidic acid receptor 2)
- LPL (lipoprotein lipase)
- MARCO (macrophage receptor with collagenous structure)
- MCRS1 (microspherule protein 1)
- METTL6 (methyltransferase 6, tRNA N3-cytidine)
- MMP11 (matrix metallopeptidase 11)
- MRPL48 (mitochondrial ribosomal protein L48)
- MUC5AC (mucin 5AC, oligomeric mucus/gel-forming)
- MYO7A (myosin VIIA)
- NCALD (neurocalcin delta)
- NFKBIZ (NFKB inhibitor zeta)
- NMNAT2 (nicotinamide nucleotide adenylyltransferase 2)
- NR1H2 (nuclear receptor subfamily 1 group H member 2)
- OGT (O-linked N-acetylglucosamine (GlcNAc) transferase)
- PAOX (polyamine oxidase)
- PDGFRB (platelet derived growth factor receptor beta)
- PGAP2 (post-GPI attachment to proteins 2)
- PLAC9 (placenta associated 9)
- PLCB4 (phospholipase C beta 4)
- PLIN2 (perilipin 2)
- PPP4R4 (protein phosphatase 4 regulatory subunit 4)
- RBM43 (RNA binding motif protein 43)
- RGS2 (regulator of G protein signaling 2)
- RNASEL (ribonuclease L)
- RNF114 (ring finger protein 114)
- RPS3 (ribosomal protein S3)
- S1PR3 (sphingosine-1-phosphate receptor 3)
- SELENOP (selenoprotein P)
- SEPTIN4 (septin 4)
- SIDT2 (SID1 transmembrane family member 2)
- SKAP2 (src kinase associated phosphoprotein 2)
- SLC25A23 (solute carrier family 25 member 23)
- SMARCD2 (SWI/SNF related BAF chromatin remodeling complex subunit D2)
- SMIM7 (small integral membrane protein 7)
- SNN (stannin)
- SOX12 (SRY-box transcription factor 12)
- SQSTM1 (sequestosome 1)
- STX17 (syntaxin 17)
- TEK (TEK receptor tyrosine kinase)
- TM4SF1 (transmembrane 4 L six family member 1)
- TMEM221 (transmembrane protein 221)
- TMEM254 (transmembrane protein 254)
- TNFRSF1A (TNF receptor superfamily member 1A)
- TOR3A (torsin family 3 member A)
- UIMC1 (ubiquitin interaction motif containing 1)
- USE1 (unconventional SNARE in the ER 1)
- VLDLR (very low density lipoprotein receptor)
- ZCCHC7 (zinc finger CCHC-type containing 7)
- ZFP36 (ZFP36 zinc finger CCCH-type)
- ZKSCAN5 (zinc finger with KRAB and SCAN domains 5)
- ZNF436 (zinc finger protein 436)
- ZNF496 (zinc finger protein 496)
- ZNF503 (zinc finger protein 503)
- ZNF687 (zinc finger protein 687)
- ZNF831 (zinc finger protein 831)
- ZSCAN21 (zinc finger and SCAN domain containing 21)
- ZSWIM2 (zinc finger SWIM-type containing 2)

Study: GSE211744
Link: https://rummageo.com/term-search?q=GSE211744
